BRD-K99818283_PIK-90_HA1E_6.0_h_10.0_um
Homo sapiens, Harmonizome dataset LINCS L1000 CMAP Signatures of Differentially Expressed Genes for Small Molecules

Set type: small molecule perturbation
Association: gene-small molecule associations by differential expression of gene following small molecule perturbation
Measurement: gene expression by L1000 assay

Increased expression (40):
KLHDC2, TRBC1, PCMTD2, CSGALNACT1, CTDSP2, PAN2, SMAD3, CD52, TNFSF10, TST, CDKN1B, RASGRP1, DCPH1, N4BP2L1, GUSB, ITGA6, RHOB, PBXIP1, HSD17B11, TFPI, SLC35E2B, TXNIP, PIK3IP1, MBNL2, 1060P11.3,
OGA, CCDC28A, SYNJ2, HBP1, EDN1, AQP1, S100A9, CCNG2, KLHL24, DEPP1, APOD, RB1CC1, BTG1, TGIF1, FOXO4

Decreased expression (21):
AFP, AKR1B10, CXCL8, DDIT4, EEF1A2, EIF2S1, EXOSC4, GPC3, GSPT1, HSPA8, NFKBIA, NPM1, PAX8, PLK2, PNP, SCG2, SLC7A5, SRSF6, TFRC, TMEM100, TNPO1
